# CA-56-GE89_1uM

Organism: Homo sapiens
Source: Harmonizome dataset NIBR DRUG-seq U2OS MoA Box Gene Expression Profiles
Set type: drug perturbation
Association: gene-drug perturbation associations by differential expression of gene following drug perturbation
Measurement: gene expression by RNA-seq

Dose=1uM, 7-Deaza-2'-C-ethynyladenosine (Novartis, 44633776)

Increased expression (6):
- BLVRB (biliverdin reductase B)
- MVP (major vault protein)
- PRAF2 (PRA1 domain family member 2)
- HSPB1 (heat shock protein family B (small) member 1)
- MICOS13 (mitochondrial contact site and cristae organizing system subunit 13)
- DTYMK (deoxythymidylate kinase)

Decreased expression (2):
- PCID2 (PCI domain containing 2)
- ZFYVE21 (zinc finger FYVE-type containing 21)

Link: https://pubchem.ncbi.nlm.nih.gov/compound/44633776
